DNMT1 KO HUMAN GSE3699 CREEDSID GENE 2851 DOWN
Homo sapiens, ChEA3 benchmark signatures

Content: genes that go down after a single transcription factor is knocked out, knocked down or overexpressed (GEO study)

Genes (234):
ABCG5, ABHD3, ACTA1, ADD3, AFDN, AHSA1, ANKRD49, APOH, AREG, ARHGEF40, ASB9, ATP1A3, ATP8B1, AVEN, BECN1, BEX1, BMP2, BMP4, BRD4, BRI3, BRPF1, BTBD1, BTC, BUB1B, BZW1,
CCDC136, CCL2, CCZ1B, CD300C, CERK, CES4A, CFL1, CHMP2B, CIBAR1, CKAP4, CLCN4, CLDN4, CNN3, CPB1, CRABP2, CRIPTO, CSH2, CSTA, CTXN3, CUL9, CYB5R2, CYB5R4, DBN1, DCAF16, DCBLD2,
DDOST, DDX42, DHX15, DHX38, DKK1, DNAJB6, DNASE1L3, DNMT1, DTX3L, EED, EGLN2, EIF2B3, EIF4A3, EMP1, EPCAM, EPHA2, FABP6, FAM3C, FGFBP1, FGL1, FN3KRP, FNDC4, FOXA3, FRAT2, FSD1,
FST, FTSJ3, FUZ, GADD45A, GADD45G, GAS6, GCGR, GCSH, GDAP1, GDF15, GLP2R, GMFB, GP2, GPC4, GPRC5A, GRIN1, GSTA2, GTF3C2, GYS2, H3-3B, HBBP1, HDAC7, HEXD, HMGB1, HNRNPA0,
HNRNPL, HOOK1, HS3ST1, HSD17B3, HSP90AA1, HSPA4, HSPD1, HTR7, ICOSLG, IER3, IGSF1, IL12RB1, ILF2, ITGB1, ITIH2, IVNS1ABP, JAGN1, JAK1, KLF5, KLHL28, KLRC3, KMO, KRT8, LGALS16, LGALSL,
LIN7A, LPAR3, LRRC17, LRWD1, LSM7, LURAP1L, MAF, MAGEA3, MAGEA6, MAGEB4, MANF, MAPRE3, MASP1, MFAP2, MIGA1, MPZL2, MRPL45P2, MS4A5, MTARC1, MTCH1, MYO1C, NAA11, NANOG, NANP, NFKBIA,
NINL, NOL11, NOLC1, NPY1R, NR1D2, NRN1, NT5E, NUDT14, OAT, PAM, PAPSS1, PBX2, PCDH10, PDGFRA, PDP1, PDZD7, PEX2, PHLDA2, PLK2, PLP1, PM20D1, PMEPA1, POLD1, POLR3A, PPP1R36,
PRMT1, PRSS50, PRXL2A, PYCR1, RAB25, RAE1, RCN2, RHBDL3, RPL7A, S100A2, SCD, SEC31B, SELENOF, SERPING1, SGTA, SINHCAF, SLC11A2, SLC22A3, SLC25A40, SMOC2, SOX4, SOX9, SSX4, STIP1, STYXL2,
SULT1C2, SUN2, SWAP70, TADA2A, TBX21, TFDP3, TIGD4, TIPARP, TMED2, TMSB4X, TOP1, TPD52L2, TRDMT1, TTF1, TUFT1, USP16, USP30, VCAM1, VPS37C, VPS72, VRK2, VSTM2L, WASHC4, WBP4, WHRN,
ZC3H15, ZDHHC20, ZG16, ZIM2, ZNF202, ZNF214, ZNF224, ZNF287, ZNF83
